# NPC2

Organism: Homo sapiens
Source: Harmonizome dataset CM4AI KOLF21J CRISPRi Gene Perturbation Atlas
Set type: gene perturbation
Association: gene-gene perturbation associations by differential expression of gene A following perturbation of gene B
Measurement: gene expression by RNA-seq

Niemann-Pick disease, type C2. This gene encodes a protein containing a lipid recognition domain. The encoded protein may function in regulating the transport of cholesterol through the late endosomal/lysosomal system. Mutations in this gene have been associated with Niemann-Pick disease, type C2 and frontal lobe atrophy. [provided by RefSeq, Jul 2008] (NCBI Entrez Gene Database, 10577)

Increased expression (234):
ZNF98, TEX13B, MUC6, GLUD2, BACE2, HGD, RASSF10, SH2D6, ELSPBP1, LRRC55, LRRC56, CSTL1, PRICKLE4, MOV10, HBA2, GJA4, SIX3, SIX2, RNF17, CST11, CD5, AGTR1, SPOCK2, C1orf56, IGFL4,
KCNJ9, KCNJ1, CACNA1I, MLNR, S100A5, SPINK13, LRRC61, CRYGB, TAS2R13, ACOT12, TRPC5OS, MPL, BMP5, PTGS2, PRSS36, F2, SIGLEC1, GDNF, SPINT3, REN, SLC9C2, ANKRD34A, TNFAIP6, GSG1, RGPD4,
KCNE4, CRX, CLEC14A, MIMS2, GBP2, RHCG, HEY1, STX11, FMO4, PDF, ANO3, IQCF1, RPS5, TNFSF8, XKR3, STYXL2, DEPP1, OR9H1, MAP3K4-AS1, CCDC194, H4C12, GLYATL1B, TMEM270, MPIG6B, ALKAL1,
VXN, CFAP157, MATCAP2, GPR37L1, LY6K, SMTNL1, MIP, REC114, C1orf162, ULBP3, RPS6KC1, OLAH, MAZ, PTPRH, POMC, FPR1, PRB1, SH3TC2, SH3TC1, HTR3B, SYT15, CNGA1, CNTN3, SOAT2, BLNK,
BARX1, CCR8, SEMA3G, APOBEC4, RNF113B, RAET1E, PRSS51, HSPA1B, CALHM3, NPFFR1, AKNAD1, TRIM50, COX6A2, NUPR1, SHISA8, VWA7, ISL1, HSPA1L, FAM222A, C11orf91, CMTM5, DES, FBXO39, IL17REL, LRRC43,
EREG, APLNR, IGFBP7, PCDHGA3, KLHL1, P2RX1, C8orf89, OR4D1, UBXN10, BCL2L15, LYPD2, FLRT3, RBBP8NL, LY6G6D, CITED1, ADRA2B, TMEM255A, SYNGR4, SIGLEC11, SCUBE2, KLK11, SFRP5, KLK2, ART1, UTS2B,
CHIT1, SLCO2B1, KCNV2, ZNF275, SLC17A8, SLC17A1, NEUROD1, PCDHGA11, OTOL1, ADAM29, ERAP2, AGBL5, ZNF768, GPR179, MSLN, IFITM10, TCN1, C5orf46, IL17D, ADRA1A, IRX1, WFDC11, ANXA2R, RASGRF1, GFRA3,
IL10RA, NR4A3, BANF2, PLGLB1, ZAP70, CYP2C19, AMER3, FAM181B, TBC1D26, DEFB134, CHRNA10, ACSM5, CPLX1, IRX4, DUOXA1, FAM9C, APOL3, WFDC10B, MC5R, PRR11, KCNH2, RAPGEF5, PI4KA, SNX6, GPX2,
ARHGEF15, MMD2, FLT3, SPATS2, SH3BP2, TFCP2L1, CD44, DMD, CHODL, SBK1, SNRPD2, ST3GAL2, NLGN3, IPPK, VRK2, SMPD4, SDR39U1, CYB5R3, SLC35F3, PLSCR3, C9orf85, RPL12, SERF2, CCDC86, NFATC1,
RPS16, FICD, FSIP1, ESF1, SERPINF1, NAMPT, CLIP1, LHFPL1, RHNO1

Decreased expression (87):
- RHOH (ras homolog family member H)
- CST6 (cystatin E/M)
- SPAG16 (sperm associated antigen 16)
- RHPN1 (rhophilin Rho GTPase binding protein 1)
- IFT140 (intraflagellar transport 140)
- EDA (ectodysplasin A)
- RAP1B (RAP1B, member of RAS oncogene family)
- CCDC152 (coiled-coil domain containing 152)
- ABCC6 (ATP binding cassette subfamily C member 6)
- SLC35G2 (solute carrier family 35 member G2)
- ZNF385C (zinc finger protein 385C)
- RCN3 (reticulocalbin 3)
- SLC4A9 (solute carrier family 4 member 9)
- TMEM198 (transmembrane protein 198)
- FAM86B1 (family with sequence similarity 86 member B1 (gene/pseudogene))
- OXCT2 (3-oxoacid CoA-transferase 2)
- ANPEP (alanyl aminopeptidase, membrane)
- CDT1 (chromatin licensing and DNA replication factor 1)
- PLEKHD1 (pleckstrin homology and coiled-coil domain containing D1)
- TMEM94 (transmembrane protein 94)
- RUSF1 (RUS family member 1)
- NTN1 (netrin 1)
- NPC2 (NPC intracellular cholesterol transporter 2)
- CCK (cholecystokinin)
- HDGF (heparin binding growth factor)
- TMEM233 (transmembrane protein 233)
- PTPRN (protein tyrosine phosphatase receptor type N)
- IFIT1 (interferon induced protein with tetratricopeptide repeats 1)
- PCDHGA8 (protocadherin gamma subfamily A, 8)
- SNX22 (sorting nexin 22)
- ZBTB16 (zinc finger and BTB domain containing 16)
- TBC1D7-LOC100130357 (TBC1D7-LOC100130357 readthrough)
- FAM174B (family with sequence similarity 174 member B)
- MOB3C (MOB kinase activator 3C)
- ZNF658 (zinc finger protein 658)
- PHYHD1 (phytanoyl-CoA dioxygenase domain containing 1)
- SMIM1 (small integral membrane protein 1 (Vel blood group))
- MYBBP1A (MYB binding protein 1a)
- AP4M1 (adaptor related protein complex 4 subunit mu 1)
- SLC35F5 (solute carrier family 35 member F5)
- RNF185 (ring finger protein 185)
- GRAMD1B (GRAM domain containing 1B)
- ALKBH2 (alkB homolog 2, alpha-ketoglutarate dependent dioxygenase)
- RANBP2 (RAN binding protein 2)
- RBL2 (RB transcriptional corepressor like 2)
- MARF1 (meiosis regulator and mRNA stability factor 1)
- KCNJ12 (potassium inwardly rectifying channel subfamily J member 12)
- COMMD3 (COMM domain containing 3)
- SPEF1 (sperm flagellar and cilia associated 1)
- RPS21-DT (RPS21 divergent transcript)
- CRLF1 (cytokine receptor like factor 1)
- THBD (thrombomodulin)
- HTR1E (5-hydroxytryptamine receptor 1E)
- MORN5 (MORN repeat containing 5)
- SPDYE17 (speedy/RINGO cell cycle regulator family member E17)
- GPR87 (G protein-coupled receptor 87)
- ELL3 (elongation factor for RNA polymerase II 3)
- VWF (von Willebrand factor)
- RIBC1 (RIB43A domain with coiled-coils 1)
- ADRA2A (adrenoceptor alpha 2A)
- SMIM38 (small integral membrane protein 38)
- TENT5D (terminal nucleotidyltransferase 5D)
- BTNL2 (butyrophilin like 2)
- MEP1B (meprin A subunit beta)
- MAN1A1 (mannosidase alpha class 1A member 1)
- GNAT2 (G protein subunit alpha transducin 2)
- RGPD6 (RANBP2 like and GRIP domain containing 6)
- GABRG1 (gamma-aminobutyric acid type A receptor subunit gamma1)
- SP6 (Sp6 transcription factor)
- PRPS1 (phosphoribosyl pyrophosphate synthetase 1)
- NWD2 (NACHT and WD repeat domain containing 2)
- NR4A2 (nuclear receptor subfamily 4 group A member 2)
- ATP6V1C2 (ATPase H+ transporting V1 subunit C2)
- HIGD1C (HIG1 hypoxia inducible domain family member 1C)
- CA1 (carbonic anhydrase 1)
- KCNMB1 (potassium calcium-activated channel subfamily M regulatory beta subunit 1)
- SRL (sarcalumenin)
- ABCG8 (ATP binding cassette subfamily G member 8)
- KCNK2 (potassium two pore domain channel subfamily K member 2)
- ADAMTS18 (ADAM metallopeptidase with thrombospondin type 1 motif 18)
- SPATA32 (spermatogenesis associated 32)
- SLC51B (SLC51 subunit beta)
- EIF3CL (eukaryotic translation initiation factor 3 subunit C like)
- PCED1B (PC-esterase domain containing 1B)
- B3GALT5 (beta-1,3-galactosyltransferase 5)
- ZNF333 (zinc finger protein 333)
- CD40 (CD40 molecule)
